Gene list: AC-51-WE57_1uM
Species: Homo sapiens
Database: Harmonizome dataset NIBR DRUG-seq U2OS MoA Box Gene Expression Profiles
Description: Dose=1uM, Diphenhydramine, Histamine H1 Receptor Antagonists targeting HRH1 (Novartis, 3100)
Link: https://pubchem.ncbi.nlm.nih.gov/compound/3100
Set type: drug perturbation
Association: gene-drug perturbation associations by differential expression of gene following drug perturbation
Measurement: gene expression by RNA-seq

Increased expression (5):
FKBP1A, RRP9, TIMM8B, UBE2C, ECH1

Decreased expression (2):
ARG2, GSTM3
